BRD-K73125384_Acetic acid N-(2-methoxy-phenyl)-N-[3-oxo-3H-benzo[b]thiophen-(2Z)-ylidene]-hydrazide_VCAP_24.0_h_10.0_um
Homo sapiens, Harmonizome dataset LINCS L1000 CMAP Signatures of Differentially Expressed Genes for Small Molecules

Set type: small molecule perturbation
Association: gene-small molecule associations by differential expression of gene following small molecule perturbation
Measurement: gene expression by L1000 assay

Increased expression (22):
- 1060P11.3
- AKR1C3 (aldo-keto reductase family 1 member C3)
- ALOX5 (arachidonate 5-lipoxygenase)
- BAMBI (BMP and activin membrane bound inhibitor)
- CBR3 (carbonyl reductase 3)
- CYP1B1 (cytochrome P450 family 1 subfamily B member 1)
- DUSP3 (dual specificity phosphatase 3)
- EPCAM (epithelial cell adhesion molecule)
- EPHX1 (epoxide hydrolase 1)
- GCLM (glutamate-cysteine ligase modifier subunit)
- HMOX1 (heme oxygenase 1)
- IGL (immunoglobulin lambda locus)
- IGLL3P (immunoglobulin lambda like polypeptide 3, pseudogene)
- MYB (MYB proto-oncogene, transcription factor)
- NQO1 (NAD(P)H quinone dehydrogenase 1)
- PLEKHJ1 (pleckstrin homology domain containing J1)
- RAP1GAP (RAP1 GTPase activating protein)
- SERPINA1 (serpin family A member 1)
- TCL1A (TCL1 family AKT coactivator A)
- TFF3 (trefoil factor 3)
- TSPAN1 (tetraspanin 1)
- TXNRD1 (thioredoxin reductase 1)

Decreased expression (20):
- AQP3 (aquaporin 3 (Gill blood group))
- TNNC1 (troponin C1, slow skeletal and cardiac type)
- PDE4D (phosphodiesterase 4D)
- MAP7 (microtubule associated protein 7)
- RASGRP1 (RAS guanyl releasing protein 1)
- TYRP1 (tyrosinase related protein 1)
- GLRX (glutaredoxin)
- CADM1 (cell adhesion molecule 1)
- HOPX (HOP homeobox)
- FABP7 (fatty acid binding protein 7)
- CXCL11 (C-X-C motif chemokine ligand 11)
- MDFIC (MyoD family inhibitor domain containing)
- EFEMP1 (EGF-like fibulin extracellular matrix protein 1)
- ABLIM1 (actin binding LIM protein 1)
- LGALS1 (galectin 1)
- TARP (TCR gamma alternate reading frame protein)
- SLC27A3 (solute carrier family 27 member 3)
- SST (somatostatin)
- TYMS (thymidylate synthetase)
- HPGD (15-hydroxyprostaglandin dehydrogenase)
